ID4_KO_GDS4178_620_mouse_Splenic B cells
Mus musculus (genes given as human orthologs), Harmonizome dataset GEO Signatures of Differentially Expressed Genes for Gene Perturbations

Study: GDS4178
Link: http://www.ncbi.nlm.nih.gov/geo/query/acc.cgi?acc=GDS4178
Set type: gene perturbation
Association: gene-gene associations by differential expression of gene A following perturbation of gene B
Measurement: gene expression by microarray

Increased expression (253):
ABCC3, ACTN1, ADAMDEC1, ADGRE1, ADM, AHR, AIF1, ANKRD13A, ANKRD45, AP2A2, APOE, ARL13A, ARL3, ARX, ATG13, ATP6V0E2, B3GALNT1, BEND3, BRD2, C1QA, C1QB, C1QC, C2, C6, CA13,
CAMK2A, CAPSL, CCL17, CCL2, CCNO, CCR3, CD14, CD163, CD226, CD5L, CDKN2AIP, CENPV, CEP290, CHP2, CLDND2, CLEC6A, CLSTN2, CMBL, COX8A, CPNE9, CRAT, CREB3, CRMP1, CSF1R, CSF3R,
CWC22, CYP1B1, CYP4V2, DDAH2, DDIT4, DMXL2, DNAH5, DOK4, DTX4, E2F1, EML2, ENDOU, ERMN, EXOC4, EXTL1, FAH, FAM13B, FARS2, FCGRT, FJX1, FNTB, FOXG1, FOXK1, FPR1, FPR2,
FSTL1, FZD6, GATM, GBP6, GLRA4, GPR176, GPX8, GSC, GSTO1, GTF2B, GTF2F1, GUCY2D, HACD3, HCRTR2, HEBP1, HES2, HIBCH, HMOX1, HOXB13, HPGD, HSPA12B, HSPB1, HSPB3, HTR6, HTT,
IFI44, IFT70A, IGF1, IL13, IL18, IL18BP, IL6R, IMPA2, IPMK, IZUMO1R, KCND3, KCNJ10, KCTD7, KHDRBS3, KIF21B, KIF26A, KLHL5, LARP1, LIN7C, LMCD1, LMO7, LPL, LRG1, LRP4, LRRC19,
LRRFIP1, LRRN4, LTF, LYRM9, MAD2L1, MAX, MERTK, MIGA1, MIOX, MLF2, MMGT1, MPZL1, MRC1, MRPL33, NDRG1, NEK2, NEU2, NFATC2, NGB, NSA2, NTHL1, NUP42, NYX, OLFM4, OPLAH,
OSGEP, OXTR, P2RY13, PAIP1, PAPLN, PCP4, PCSK1, PDE3A, PDGFC, PDPR, PEF1, PHF24, PI4KA, PIGR, PILRA, PILRB, PLA2G15, POLD4, PPP1R11, PPP1R12A, PPP2R2A, PRKAG2, PRKAR1A, PRKRIP1, PROM1,
PSEN1, PSTPIP2, PTGS1, PTPRM, RAB20, RAB21, RAB39B, RAB7A, RALGAPA2, RANGAP1, RAPGEF3, RAVER1, RBM15, RCSD1, RGS13, RNF128, RNF38, RPL17, RPS6KL1, RSPH1, S100B, SATB1, SEC62, SERPINB6, SERPINC1,
SFXN2, SGK1, SLBP, SLC11A1, SLC16A9, SLC30A1, SLC35F2, SLC39A2, SLC40A1, SLC45A3, SLC52A3, SLCO1B3, SLCO6A1, SMIM12, SNX22, SORBS3, SORCS2, SORD, SPIC, SRSF10, STAB2, SUCLA2, TEFM, TF, TFE3,
TFEC, TGS1, TIMD4, TJP1, TLR1, TM9SF4, TMED3, TMEM125, TMPRSS3, TP63, TRIM23, TRIM47, TSPAN31, TTLL12, UBAP2, UBASH3B, UBTD2, UNC5CL, VCAM1, VWA1, WASHC1, WDR43, XRCC2, ZBTB26, ZBTB38,
ZMAT2, ZNF146, ZNF764

Decreased expression (223):
BPGM, CELA3B, PPP1R16B, NFE2, GNRHR, EDEM3, STBD1, CEL, CLIP3, TAL1, S100A6, DCP2, SACK1F, CA2, N4BP3, ERMAP, CREG2, AIPL1, CSRNP3, APOL2, PUS1, KLF1, CDR2, CLEC4M, ZBTB43,
ETV4, FAM107B, CACNG7, BCKDHB, SLC4A10, RGS7, SLC39A6, XPNPEP1, TENT5C, HTR1B, AGT, UQCRFS1, RYR1, UBQLN4, CNR1, PC, RPLP2, SLC4A1, VILL, GRIA4, ERBIN, TRPS1, SLC18A2, RECQL, APOBEC3B,
NEB, SLC32A1, ALDH1A1, GIN1, KANK1, PCDHB2, ALPK2, S100A4, PTPRO, RHAG, ICA1, CBX7, MEX3C, CTRC, ZNF519, DFFA, LAPTM4A, GPR31, ABCG2, PNLIP, GLG1, SRGAP1, ALAS2, NUP155, GSS,
CDC14B, ADGRG5, GPM6A, RNF144A, SHTN1, PDE7A, SPTA1, PTPRK, MMP12, TLR3, B4GALT4, ENAM, PLCXD2, MTMR14, ITPRID2, SHD, P2RY14, PRG3, ARFGAP2, SRCAP, GPR132, TRIM10, CCDC14, TCFL5, PRKAG1,
MYEF2, TMCC2, CACNB2, IFT172, CCDC83, CLPS, UBQLN2, OR2C1, PNLIPRP1, SAE1, ADRM1, PLXNA3, EPS8L1, CPA1, PIGK, SNU13, KDM3A, BLOC1S6, GNB1, MATR3, MTFMT, PLEKHA3, UPK1B, KDM5D, SCN1B,
ICAM4, HEMGN, FANCD2, TMEM120A, TRIL, GABRA5, RND3, BATF3, FN3KRP, MAPK11, KEL, GALNT10, TMEM121, CRYBB1, GATA1, CACNB3, AHNAK2, PRSS2, HAVCR2, ATF3, ZFP69, ELOVL5, LRPAP1, MCCC2, CTRB2,
HOXC6, CAPN2, SHROOM4, AQP1, BRF1, DNAJC27, ACVR1, SLC38A5, PPIC, BUD23, FBF1, TBC1D14, CD7, CAP1, PIM1, SLAMF8, ZFAND6, NUDT22, AP1G2, NAXD, TRIM33, IFT54, ADAM23, CTSE, HOXD4,
PRKAR2A, ITGAX, CPB1, GADL1, PDE1C, MYL11, ANKMY2, STX3, TERB1, NEUROG2, DYRK3, CA1, PRMT3, ARMC7, MYO18A, NETO2, DTWD1, ADSS1, SNCA, TMEM14C, CELA2A, PRM3, UBE2F, BDH2, SELENOK,
SETD4, TNFRSF17, REG1A, DDX3Y, HTR2B, DYRK2, RSAD2, MYSM1, MPDU1, CCL3L3, DUSP3, DIP2A, LRP2BP, AGTR1, UQCRC1, CHM, ANKRD7, ZG16, SCN5A, NEDD9, TSPAN33, SSBP2, POU6F1
